Organism: Homo sapiens
Source: Harmonizome dataset DeepCoverMOA Drug Mechanisms of Action
Set type: drug perturbation
Association: gene-small molecule associations by differential expression of gene following small molecule perturbation
Measurement: protein expression by mass spectrometry

High expression (100):
F10, APOE, CKM, F5, HBA1, F2, TMOD2, WDR20, FN1, THBS2, PLEK, VTN, BTBD3, LAPTM4A, PRG4, ZNF169, FRMD6, INHBA, CCDC158, GPR179, TSPAN3, AZGP1, COL14A1, RNASE4, CD82,
TRIM11, KDELR1, FHIT, NR4A2, ZFP36, JUN, TIMP3, AFAP1L1, IFRD1, SLC44A2, HMOX1, CEP85L, NDFIP2, DEDD2, ANKRD20A4P, DYNLT3, FER1L5, PAH, HAL, TMBIM6, NFKBIL1, TTN, YIF1A, ZNF35, TNFRSF12A,
KMT2B, APOB, NDUFA11, MAP1LC3B2, SESN2, THBS1, SLC35B1, TNFSF9, MTERF4, H1-0, MAGEA6, TCP11L2, TMUB1, H1-2, TNFRSF10B, COMMD5, MKRN3, TAX1BP1, ST3GAL1, CHST12, PLIN2, ZSWIM9, UPP1, FTL, ZNF165,
CA8, PCBD1, BRD9, TTC39A, IGFBP3, HLA-A, HGFAC, TRPM7, NPTN, H1-5, ETS1, SQSTM1, TNFRSF10D, FAM241B, COL18A1, H1-4, NIPSNAP3A, HTT, CYP24A1, SLC38A12, BACH2, LAMB3, ACTB, ATG4A, EYS

Low expression (100):
DPYD PLA2G6 C12orf57 UBE2G2 CDCA4 NHSL1 XTBD1 UNC93B1 IFI30 COX6B1 CDPF1 PPHLN1 FRMPD1 SIKE1 ADGRL1 BOD1 CELSR2 DDT CNPY2 CIAO2B PDGFC EED MGRN1 HINT1 MIEN1
CCDC112 TIMM10B EIF2B4 SLC2A4RG SELENOF RUSC1 CCDC32 SKP1 YAP1 PHF12 ABLIM2 PIH1D1 LGALS3 TSLIG1 EGR1 TXNDC16 ZBED2 LSM3 ZNRD2 GPC4 MMP14 ZNF696 ASB8 NUTF2 GTSF1
TRMT112 NUDT14 COA5 NFYB NDEL1 GM2A PFDN5 ANP32A ZNRF2 INO80D CST3 RNASEH2C BFAR SH2B2 RPA3 SNTB1 ATG13 LGALS1 RBM4B TXNDC12 FAM110A NR2F2 ZFYVE28 BCLAF3 HINT2
STK36 GINS4 RGPD2 BCAS2 ALDH1A3 ASF1B ABRACL POMP MIF RFLNB DENND11 LIMK2 GLO1 OGFOD2 TXNDC17 RIDA ELOC UBE2L6 ELFN1 ATOX1 GDF15 ZNRF1 ARID5B ADAMTS7 MLXIPL

Set: AGK2
Link: https://pubchem.ncbi.nlm.nih.gov/compound/2130404
